Organism: Homo sapiens
Source: Harmonizome dataset LINCS L1000 CMAP CRISPR Knockout Consensus Signatures
Set type: gene perturbation
Association: gene-gene associations by differential expression of gene A following perturbation of gene B
Measurement: gene expression by L1000 assay

Increased expression (250):
XIC, SIRT3, CNPY3, NVL, AKR1C2, CYP4B1, AKR1C1, FGG, HSPA1A, ABHD4, CHAC1, IL7R, STC2, FOLR1, LDOC1, AMIGO2, KRT18, LYPD1, TGFBI, CD55, SELENBP1, WARS1, PGGHG, ATF3, HSPA6,
KRT17, VEGFA, GMPR, GTF2IRD1, PF4, GPRC5A, IDO1, LBH, SUPV3L1, EXT1, CX3CR1, SLC7A5, PPP1R15A, FZD2, FGA, ELF3, KRT8, GBP1, CEMIP, SERPINH1, HLA-DQA1, LY6E, PLEKHM1, SLC7A11, GDF15,
LSM5, MEIS2, HOMER2, JCHAIN, GSDME, S100A12, HBD, PLBD1, PPBP, SERPINA1, SCGB2A1, GTPBP2, PTPRK, IFRD1, MX2, AKR1C3, MNDA, CHI3L1, C4BPA, MARCKSL1, SLC2A1, ITGAM, DLK1, S100A8, MLPH,
SNCA, TNFRSF12A, AHSG, BST2, TES, MET, PHLDA2, TNFRSF10B, SLC4A3, IFI6, MN1, RHBDF1, ALAS2, BLVRB, CFB, MDK, ZFP36L1, SPON2, ARSL, MEA1, EPHX1, SRGN, AUTS2, CCL5, UROD,
NCF2, GADD45A, INAVA, LAPTM4B, FN1, LCN2, NCDN, C5AR1, NAV2, WT1, FPR1, RGS16, SLC3A2, NFE2, PEG10, PENK, PLXNC1, SRD5A1, OXTR, COL9A2, PLAAT3, SIK1, CNIH4, CXCL10, PLIN2,
NQO1, ASNS, P3H2, XCL1, TRIB3, ADI1, ACAN, KYNU, CAMK1, LST1, GPNMB, MICAL2, CYBB, FBXW12, MSLN, FOSB, S100A9, ZNF160, DDIT3, TAX1BP3, MX1, ISG15, ENAH, CUL7, GNLY,
POLR2D, ADM, EPS8L2, NR4A1, COL4A5, PIEZO2, PDZK1IP1, H2AC6, GDPD5, PLOD1, TMEM41B, TFPI2, APOB, LGALS3BP, IGSF1, IFIT3, BTN3A1, SEMA3B, UTP14A, CTSD, KLRK1, RIC8A, SEZ6L2, SFTPA2, CASP1,
HBZ, HSD17B11, FGB, MBL2, COG7, SOCS2, GARS1, ASS1, RNF43, PLEKHA5, UBB, PBX2P1, IER5, LSP1, DSP, APOC1, PLXNB2, AFP, PSMD13, RNF167, SLC1A5, RGS4, REC8, PXDN, TUBA4A,
PLEKHB1, OAS1, CD300A, ODC1, FOXF2, LPAR6, RIPK4, CRABP1, TREM2, PSMB5, PRODH, MSRB1, DKK3, YAP1, CST7, IVNS1ABP, DNAJA3, CLC, LY96, TRIB1, APOA1, DNAJC12, DVL1, RAB17, CLEC5A,
NNAT, USP15, TNFSF4, SLC12A8, FOSL2, GPX2, IFI44L, NPEPL1, PSMF1, JUP, CLEC7A, GATA1, ATP2B1, CD58, SMPD1, MYRF, YIPF3, TFR2, PRSS21, CTSB, ATP9A, LAMB3, UBE2L6, SPOCK2, ANKRD11

Decreased expression (248):
RPS4Y1, PROM1, MGP, RARRES1, FABP7, GPX3, CRIP1, SPARCL1, SFRP1, NRN1, HOXC6, GATM, MT1E, NUSAP1, GOLM1, PLA2G2A, OLFM1, TNC, TMEM100, ALDH1A1, EIF1AY, NFIB, KCNJ16, COL15A1, PLTP,
MYB, SCRG1, TPD52, CXCL5, SNAP25, DMD, MYCN, SHCBP1, ACTA2, PALLD, CD302, GLTP, DRC9, CCL19, SLC24A3, ELK3, CYP26B1, STOM, FBXO5, IGFBP5, SLC3A1, AOX1, IQGAP2, POSTN, TMEM176B,
CXCL6, SRPX, TMT1A, ADAMDEC1, MT1F, AKAP12, SLC39A14, HSD17B2, TYRP1, CNR1, SERPINA3, FHL1, KDM5D, MYH11, CSRP3, HOPX, CTNNAL1, ENPP2, B4GALT6, MT1H, C7, GSTA4, MAN1A1, PTGER4, UGT2B17,
MAP7, TBC1D1, PDE4B, SACS, CLDN10, NFASC, PBK, ENPEP, FBXO11, CDKN3, GAS1, AGPAT5, HS3ST1, TMEM38B, PDGFRA, JAM2, CPM, E2F8, PLN, PI3, HOXB7, EDN3, TSPAN7, RPL36AL, CCL18,
FABP1, EFHD1, COL4A3, TFF3, CHP1, ESD, CEP55, SORD, SLC26A2, NAT1, IQCK, BAALC, ACKR1, SPINT2, EIF4G1, SEPTIN11, LY6D, RLIG1, NPR3, PBX1, PRPF4, S100A7, CLU, GRB14, MT1HL1,
VPS13A, SELENOT, ADH1B, RXYLT1, PTBP3, VWA8, CYBA, MT2A, HOXC10, FAR2, MT1M, C1orf115, GNAQ, TMEM176A, HOXB6, AQP1, MAGEA3, SPA17, MAB21L2, EPHA3, ALDH18A1, ASPN, ART3, NKX2-1, FKBP5,
CYTL1, PRKD3, DIO2, ME2, RAD51, PDZK1, PLPBP, DDHD2, PLSCR4, CHGB, MLXIP, ALDH1A2, TDP1, SAMD4A, SPC25, CXCL12, FOXN3, COG5, RIOX2, IRAK3, GMDS, COG2, PSD3, RB1, CDCA4,
DUSP5, UGT2B28, SRSF6, ALDH6A1, KIF14, CLDN8, HMGCS2, CCP110, SMAD5, PCSK1, TSPYL5, CLCA4, CRYL1, TSPAN12, NR2F2, APPL1, VPS28, CLCA2, MPHOSPH9, MT1G, IL13RA2, VIM, PCOLCE2, ARL14, CASP7,
PDE1A, IL1R2, NEIL3, ANK2, MMRN1, PAQR3, FKTN, ADGRL3, ERG, HLA-DRA, LTF, SUB1, HAUS6, ANKRD10, TAF9B, MTARC2, DDX3Y, NDUFAF1, NHERF1, FANCI, B3GALNT1, SHLD2, PIP5K1B, LRRC59, SERPINB4,
SRSF1, SET, CXCL1, KLHL23, ANO1, PTER, MBD2, KIF23, RAB11A, GAD1, TXNIP, ANGPT2, COL6A2, RHOA, MGST3, DPY19L2P2, RNF14, PTTG1, ECPAS, ZNF22, ID2, CD59, RPL39L

Set: CYP11B2
cytochrome P450, family 11, subfamily B, polypeptide 2. This gene encodes a member of the cytochrome P450 superfamily of enzymes. The cytochrome P450 proteins are monooxygenases which catalyze many reactions involved in drug metabolism and synthesis of cholesterol, steroids and other lipids. This protein localizes to the mitochondrial inner membrane. The enzyme has steroid 18-hydroxylase activity to synthesize aldosterone and 18-oxocortisol as well as steroid 11 beta-hydroxylase activity. Mutations in this gene cause corticosterone methyl oxidase deficiency. [provided by RefSeq, Jul 2008] (NCBI Entrez Gene Database, 1585)
Link: https://ncbi.nlm.nih.gov/gene/1585
